Organism: Homo sapiens
Source: CM4AI KOLF21J CRISPRi Gene Perturbation Atlas, Harmonizome

Up-regulated genes (346):
HHIPL2, PRB2, PPP1R1B, FAM209A, ATAD3C, MTNR1A, ALDH3B2, PCP4, VSTM2B, CCDC39, NRSN1, TRPV4, TDRD1, NOTCH2NLA, TNFRSF18, FBP2, UNC5A, IL17D, CPSF4L, CEP170B, STAM, C1QTNF2, RELB, EGLN1, TRIM58,
WDR24, HCN2, PLEKHD1, CD82, ELMOD1, ACKR2, WFDC6, PARP10, CFAP61, RAI1, LGALS4, TRIML2, TBC1D9, CDH9, DHDH, RSPH6A, GAS2L1, PLAC1, ZFP36, ZAN, DRC5, PLA2G4B, PPP1R42, FOXO6, MT1G,
GABRE, CIDEB, PCDHA13, CELA2B, POU2AF1, ZNF845, ABCG8, PCGF5, C1orf94, ADRB2, H4C2, CSF1, SCG2, EBI3, OCLN, IGSF10, SEMA3C, CRIP2, TICAM2, IFI27, C19orf12, ZGLP1, KCNG2, LOC122526780, TP53I11,
FAT2, TNFAIP1, CRAT, ACADL, ZC3H11D, LAG3, XKR5, FZD9, DND1, CCDC163, MARCHF5, PNPLA7, ZNF501, C19orf84, ANKDD1A, FUZ, CHAD, FCSK, CSPG4, NHLH1, TNS2, HRC, C1orf105, MANEAL, INPP5E,
DPYS, ALLC, PPIL6, CDH18, CD38, MYOZ1, PROM1, EPHA10, MALL, IL23A, USP42, STKLD1, RHOBTB3, SCD5, NLRP3, NKAIN4, ZNF236, WFDC13, VENTX, CHTF8, ZNF296, ACRBP, SOWAHD, PTGDS, CLC,
MGARP, CPZ, VSTM2A, LRRC4, TRIM38, OXER1, CAPS, TCP11L1, C4orf51, TMEM144, CIROZ, BCO1, BTN1A1, MLN, MT1M, TNFRSF13C, SFTPB, SAXO1, CIART, REEP1, MROH9, CCNA1, MAP3K8, EDC4, ALDOB,
DBP, PCDHGB7, FMO3, ARMCX6, EGR2, TBKBP1, SMOC2, R3HDML, ABTB1, GHR, SLC36A3, BOD1L1, RARB, CSRP1, SRGN, MEIG1, UNC93A, METTL2B, RPRML, VPS16, SIPA1L3, CRYBA1, SMPD2, NPIPA2, CXCL17,
ZNF789, PDLIM4, MYORG, SATL1, TXLNB, HCLS1, SPMIP3, CYP2C8, KCNJ11, CA1, TERB1, CHGB, GPR143, CRADD, MT1X, ZPLD1, TNFRSF10C, WDR87, TCP11L2, PLG, GPRC6A, TEDC1, TTPA, JAZF1, UPK1A,
AGAP9, MAP6D1, IGIP, ASIC4, RASL10A, HSF5, TCEA3, TAF7L, SYNPO2L, FAM3D, SH2D3C, EYA4, OR10A2, CLTRN, KLHDC1, ZKSCAN2, ZNF93, NTN3, LCN12, MAP1A, TNR, TACR2, PYDC1, MAPK11, ATP6V0A4,
LAMP3, H2BC17, TBC1D21, AMIGO1, PGM5, BGLAP, RAB9A, TUBA3E, WDR31, SLC51B, ARID5A, C1orf54, MGAM, C2CD4B, SIDT1, DEPTOR, C11orf86, C10orf90, C13orf46, PLSCR2, HES3, DNAJC5G, IGSF6, PSORS1C2, KCNE5,
AVIL, SP100, HYDIN, SF3A1, CTSO, ZNF575, KIFC2, CHADL, UBE2C, ZNF792, CERS3, CACNG4, NAGPA, CCDC63, SYNPO, KCNA3, NECAB2, C15orf62, FOSB, ZC3H11A, PEX11G, ZNF582, CRYBB1, IRF8, SCT,
PAMR1, NFKB2, BTN3A2, UBE2QL1, TMPRSS11A, TMBIM1, MANSC4, SERPINE1, CCNP, ITGB1BP2, FOXJ1, MED30, PROX2, AIFM3, BTK, NDST4, TNFSF10, AMIGO3, PVALB, SLC9A3, SPACA9, SPATA32, NBPF8, IDUA, HLA-DPA1,
TMEM200C, CACNA1I, APBA3, PPP1R27, CSNK2A3, CDK3, NT5C3B, TPH1, RNASE4, ITLN2, PTGER3, ARRDC2, HDAC10, ZFHX4, CLMB, VAMP7, WNT4, RAB40A, GLIS1, FAM86B2, RNASE1, AMMECR1L, NEDD4L, CFAP53, PCDHB16,
ZFP69, RXFP1, FCER1G, SLC8A3, KIF6, OR2H2, SEL1L2, KPNA7, PAN3, CLIP4, RIIAD1, FRS3, MEDAG, SLC28A2, NHSL3, KLHDC9, ANXA8, GDF15, MYCT1, BOD1L2, STBD1

Silenced gene: HAUS7
